Gene list: CPC016 NEU 24H-trichostatin a-10.0
Species: Homo sapiens
Database: Enrichr library LINCS L1000 Chem Pert
Set type: genes differentially expressed after treatment with a drug or compound
Resource: https://clue.io/

Up-regulated or higher (82):
- CREB3L1 (cAMP responsive element binding protein 3 like 1)
- BZW1 (basic leucine zipper and W2 domains 1)
- CHMP6 (charged multivesicular body protein 6)
- INHBE (inhibin subunit beta E)
- KDM5A (lysine demethylase 5A)
- PLEKHH3 (pleckstrin homology, MyTH4 and FERM domain containing H3)
- ATN1 (atrophin 1)
- HMCES (5-hydroxymethylcytosine binding, ES cell specific)
- SCP2 (sterol carrier protein 2)
- DYNLL1 (dynein light chain LC8-type 1)
- GADD45A (growth arrest and DNA damage inducible alpha)
- ATG9A (autophagy related 9A)
- ITGA2B (integrin subunit alpha 2b)
- CDKN2A (cyclin dependent kinase inhibitor 2A)
- ALDH7A1 (aldehyde dehydrogenase 7 family member A1)
- C1QA (complement C1q A chain)
- ZNF586 (zinc finger protein 586)
- CALM1 (calmodulin 1)
- ADAM3A (ADAM metallopeptidase domain 3A (pseudogene))
- UTP14A (UTP14A small subunit processome component)
- MTF2 (metal response element binding transcription factor 2)
- NOL3 (nucleolar protein 3)
- AAK1 (AP2 associated kinase 1)
- CAPN10 (calpain 10)
- CNOT8 (CCR4-NOT transcription complex subunit 8)
- CHD8 (chromodomain helicase DNA binding protein 8)
- EPHA3 (EPH receptor A3)
- CLSTN1 (calsyntenin 1)
- ACAT2 (acetyl-CoA acetyltransferase 2)
- AURKA (aurora kinase A)
- CAPN6 (calpain 6)
- CNOT3 (CCR4-NOT transcription complex subunit 3)
- GNAT1 (G protein subunit alpha transducin 1)
- AMDHD2 (amidohydrolase domain containing 2)
- CBLL1 (Cbl proto-oncogene like 1)
- RGS10 (regulator of G protein signaling 10)
- MAP3K4 (mitogen-activated protein kinase kinase kinase 4)
- SMC1A (structural maintenance of chromosomes 1A)
- PLEKHM1 (pleckstrin homology and RUN domain containing M1)
- ZNF862 (zinc finger protein 862)
- ADAM17 (ADAM metallopeptidase domain 17)
- C1QB (complement C1q B chain)
- CDK10 (cyclin dependent kinase 10)
- NRP1 (neuropilin 1)
- FBXO24 (F-box protein 24)
- BHMT2 (betaine--homocysteine S-methyltransferase 2)
- CRYGC (crystallin gamma C)
- CACNB2 (calcium voltage-gated channel auxiliary subunit beta 2)
- HSPH1 (heat shock protein family H (Hsp110) member 1)
- EID1 (EP300 interacting inhibitor of differentiation 1)
- EDA (ectodysplasin A)
- ZNF821 (zinc finger protein 821)
- FRS2 (fibroblast growth factor receptor substrate 2)
- GYS1 (glycogen synthase 1)
- ATP6V0E1 (ATPase H+ transporting V0 subunit e1)
- ELP4 (elongator acetyltransferase complex subunit 4)
- PSPH (phosphoserine phosphatase)
- PIK3R3 (phosphoinositide-3-kinase regulatory subunit 3)
- ARL4C (ARF like GTPase 4C)
- ZNF91 (zinc finger protein 91)
- RAB11B (RAB11B, member RAS oncogene family)
- ARG2 (arginase 2)
- ECEL1 (endothelin converting enzyme like 1)
- CPE (carboxypeptidase E)
- ATP6V0A2 (ATPase H+ transporting V0 subunit a2)
- CACNA1D (calcium voltage-gated channel subunit alpha1 D)
- CCNA1 (cyclin A1)
- BAP1 (BRCA1 associated deubiquitinase 1)
- APOC4 (apolipoprotein C4)
- GINS3 (GINS complex subunit 3)
- MAN2B1 (mannosidase alpha class 2B member 1)
- NPRL3 (NPR3 like, GATOR1 complex subunit)
- ARHGAP35 (Rho GTPase activating protein 35)
- AQP1 (aquaporin 1 (Colton blood group))
- INSIG1 (insulin induced gene 1)
- ZNF83 (zinc finger protein 83)
- HADHA (hydroxyacyl-CoA dehydrogenase trifunctional multienzyme complex subunit alpha)
- GOLGB1 (golgin B1)
- NFKB2 (nuclear factor kappa B subunit 2)
- CA5BP1 (carbonic anhydrase 5B pseudogene 1)
- GP2 (glycoprotein 2)
- ASGR2 (asialoglycoprotein receptor 2)

Down-regulated or lower (126):
CAD, FGFR4, CDC25B, NRG1, TWF2, CLIC4, BIRC3, RPL39L, HACL2, PPIB, ADAR, RTN3, ETAA1, GPR137, PPIA, ATP8B2, ARPP19, KIF1C, DPT, CDK5RAP3, CXCR4, TALDO1, PPFIBP2, AGER, AICDA,
CFLAR, CSN1S1, KIAA0319L, CCL13, FOXN2, CELF3, PARD3, SRC, CALU, NQO2, HMG20B, ECPAS, KCNA1, ECE2, SGF29, HOXB8, GFPT1, NAV2, ERLIN1, APC2, GABRR2, FRMPD4, MFNG, CALY, ADRA2B,
OSBPL3, LOC145678, ILK, ACO2, IL12A, ARHGAP33, CCDC170, HNRNPL, QKI, PPIE, BICD2, ADSL, HBB, PLSCR2, SKIC2, ELAC2, STAMBP, SPTAN1, BRF2, EIF5A, TM2D3, KIFBP, H2BC12, CELSR3, PCMT1,
OXA1L, KCNA6, FZD9, S100A13, CHML, IMPDH1, CTNND1, TANC2, MTFR1, PGRMC1, GJA5, TSSK2, CBFA2T2, KRT84, ADCK2, COIL, KIF20B, GPRASP3, ID4, ABCF2, NRP2, DTNA, COX5A, ALDH18A1, EHD2,
KHK, FBLN1, CTTN, AK2, NET1, DEFB1, SUV39H1, ATP6V1C1, TSEN2, BHLHE40, CLCNKB, CDHR1, ABI2, CCNC, CDC42BPA, PTPN13, ALDH3A2, DTNB, GAPDH, CUL9, NOX4, CLEC7A, CLOCK, TIMP3, KLHL26,
HAVCR1
